Gene list: CPC006 CL34 6H-su11652-10.0
Species: Homo sapiens
Database: Enrichr library LINCS L1000 Chem Pert
Set type: genes differentially expressed after treatment with a drug or compound
Resource: https://clue.io/

Up-regulated or higher (95):
CRBN APOBEC3B FOXM1 ZZEF1 CCND2 WWC2 ZNF84 ZP2 STK38 CASP1 CDK10 HRH1 ZNHIT1 ZNF93 IDUA IGFALS NCR3 CFH HIC2 DLEC1 MEIS3P1 CCL2 HSPA1L RAD50 CDC42EP1
AMDHD2 APBB2 GPRASP3 ZNF839 ZC3H7B CEP57 ZNRF4 AASS ITGB3 PAF1 ADH5 NBR1 MT1G PCMT1 CD93 CUL4B TBC1D1 ZSCAN12 LETM1 ST3GAL6 EXT1 FERMT2 KNL1 JPT2 SRGN
IL16 ACAA2 MAP2K2 TCP10L3 DEFB1 TNFAIP8 SQLE ZPBP NOTCH1 LIMCH1 HRH3 MEAK7 CYP1A2 POLR1HASP GUF1 MTMR7 COPZ1 OGFOD1 APOF ATN1 PLIN3 ZYX BAZ2A NRG1 ANGPT2
ZRSR2 CALM1 COPS8 CSK PSIP1 ECEL1 DTL GNAI3 HAVCR1 CD4 DTNA KIRREL1 ITGB1BP1 TMEM258 CD44 PTPN21 PWP1 BCAP29 NR2F6 SCYL3

Down-regulated or lower (56):
GNPDA1 HNRNPL CNOT6 LINC00588 CCL18 CLN3 NALF2 ICAM3 EAF2 ESS2 CLPP EPHA3 GPX7 ATP6V1D B3GALT2 EVA1B SMNDC1 BTC CA4 DPT TSPAN3 CASKIN2 ABHD2 ARIH2 CACNB1
BCL7A ALPK3 LIPA BDH1 AP1M2 HLA-B ERLIN1 GGNBP2 ABCA5 ABCA6 GABRA4 CELSR3 SH3BP5 AP3S2 CRY1 CHRNA5 ADGRE5 ELF5 DICER1 CYP4B1 HDAC6 EML3 ANKRD12 CD81 ATXN7L1
PKLR C6orf62 ZNF862 NIPSNAP1 VCAN CMKLR1
